# U251 U87 Transduced Nanep5 GSE121092 1

Organism: Homo sapiens
Source: Enrichr library RNAseq Automatic GEO Signatures Human
Set type: genes differentially expressed between conditions of a GEO RNA-seq study

Up-regulated or higher (250):
SLC37A1, CASP4, CSF2, TMTC2, BTN3A3, ICAM1, UACA, GOLGA7B, COL18A1, SQOR, CLIP2, SP110, AKR1C1, TM4SF1, ETV1, RAB7B, PROM2, SBK3, ZNF219, PLEKHG4, PAQR5, MINDY1, PTGS1, GNG11, IFIT2,
ATP7A, SLIT2, S100A13, FOXQ1, SH2D1B, TGFB1, ISG20, UNC93B1, ZDHHC23, NGF, TMEM71, NLRC5, SHC3, TAPBP, NGFR, SOCS5, MARCHF2, TM4SF19, DAB2, IFIT1, DMBT1, TLR3, TNFAIP6, PLPP2, CARD19,
LPIN1, LSP1, RALGPS2, JUP, ARID3A, TRANK1, TSC22D4, CHN1, NFE2, MAPK8IP3, CCDC69, AKR1C2, KIAA1671, SLC12A6, COL5A2, BATF2, ARRDC2, SCPEP1, GNAZ, GRAMD1C, PGPEP1, CTNNBIP1, TTC7A, BTN3A2, ADGRE5,
SH3TC2, CEP170, FGF14, SH3BGRL3, IL15, PTGES, PINK1, TM4SF18, APOL6, LILRB5, PRKCD, CNIH3, KLHL29, CPNE7, NCOR2, ELN, SNED1, HECW1, CLDN1, KITLG, ZNF540, SYNE3, NT5E, SLC46A3, MAML3,
IFIT3, SCARF1, CDK18, CDH15, ARHGEF10L, TSPAN32, CISH, CAPN1, MMP19, CYLD, CARD16, TMEM255B, CX3CL1, DNAJC12, AGFG2, CROCC, HLA-B, EMP1, FAM13A, TIMP1, MAN1A1, OAS1, EML6, COL16A1, TPCN2,
CMAHP, FLI1, RP2, BCOR, HLA-E, SP100, FRMD3, ITM2C, ACSL5, RIN2, BCHE, ABI3BP, HTRA1, GM2A, ENTPD8, TOR4A, DDIT4L, SLC43A2, RILP, SLC9A5, GNG2, FUCA1, PROS1, GDPD5, LGALS9,
SAMD9, RIGI, SPTB, EFNA5, PSMB8, MAST4, TNS4, TSPAN1, CORO2A, SPP1, NOXA1, RAB27B, ACAP3, USP53, RBMS2, RUSC2, LIPH, SRGAP1, MRAS, SLC8B1, RALGDS, PEAR1, RASSF5, CAV2, CARD6,
CLMN, AOX1, CD68, PLXNA2, GATM, CYP26B1, CASP1, C1orf116, SELL, ID2, CTD-3088G3.8, GPER1, SHFL, PIK3CG, GPR162, CPNE5, TMCC3, LAT2, APOL1, A4GALT, SLC30A1, RAB31, PDGFB, MLKL, TMEM87B,
HES1, ADAMTS6, GPR157, FHOD1, GBP3, EMP3, IQSEC2, ACER3, CTSB, AGPAT2, CTSS, LMNA, PAG1, TAP1, CFB, CHGB, ANGPTL4, PRR16, SLC6A6, NR4A2, LRRC71, TCIRG1, GRPR, FGD6, TDRKH,
ABCC3, GSDMC, TRIM29, SLC17A5, PLCXD2, TMEM156, CCDC9B, CYB561, TWF2, ZCCHC24, DBNDD2, GIPR, ABR, JAG2, SAMD9L, TMC6, ANXA1, GLRB, LIPA, FAP, LY96, SDC4, DLX3, MGLL, CDA

Down-regulated or lower (250):
ABL1, ADAM12, ADGRA3, AFF2, AGPS, AKAP12, AMBP, ANKRD1, ANXA2, ANXA2P3, AOAH, APBA2, AR, ARHGAP22, ARHGEF6, ARID5A, ARMC3, ARMC9, ARSJ, ASPNAT, ATP8B1, AUTS2, AZIN2, BABAM2, BAG2,
BDNF, BHLHE41, C17orf58, C6orf141, CACHD1, CAMTA1, CAVIN3, CCL2, CCNA1, CD24, CDH3, CEP128, CEP250, CFAP119, CHEK1, CHSY1, CKAP4, CLEC18C, CMTM7, CNN1, CNTN1, COL4A6, CPA6, CREB3L1, CTD-2192J16.22,
CXCL14, CYP4F3, DAPK1, DCBLD2, DCUN1D2, DENND5B, DHCR24, DIS3L, DISP1, DLL1, DNAJB1, DPYSL3, DRAXIN, DST, EBF1, EFEMP1, ENTPD7, ERFE, ERRFI1, ESPNL, ETNK2, ETS2, EZR, F2R, FAM216A,
FGF13, FHL2, FILIP1L, FMN2, FOXC1, FOXD4L1, FSTL1, FZD3, GABARAPL1, GAD1, GALNT17, GCNT1, GJC1, GORASP2, GPN1, GPT2, GRK3, GSX2, HAS3, HIP1, HIVEP3, HMGA2, HOPX, HPD, HS6ST2,
HSPA12A, IGF2BP2, IL17D, IL20RA, IL6R, INHBE, IRX1, KAZN, KCNG1, KHDRBS3, KIF13A, KIRREL3, KTN1, L1CAM, LACTB, LDHAP2, LYPD1, MAD2L2, MAP2K4, MAP3K9, MAPK8IP1, MAPKAP1, MEST, MICAL3, MIIP,
MLLT1, MMP17, MMP24, MOXD1, MRPL33, MYO1E, NCS1, NEXN, NF2, NFIB, NFIL3, NLGN4X, NPM3, NRXN3, NTRK2, NUAK1, NUDT16, OAT, OSBPL10, PALLD, PDE8A, PDGFRB, PDIA5, PDLIM7, PEA15,
PFN2, PGM2L1, PHKA1, PHLPP2, PIP4K2A, PKIB, PLCB1, PLCE1, PLOD1, POLRMT, POPDC1, POPDC3, PPP2R3A, PPTC7, PRAG1, PREP, PRICKLE1, PRTG, PTGER2, PTK7, PTPN1, PTPRG, PTPRJ, PXDN, QPCTL,
RANP1, RAPGEF1, RBM24, REPS1, RFX2, RGS20, RNF216, RPS27L, RPSAP52, SAP30BP, SCD5, SDC2, SDK1, SEMA7A, SFN, SFRP1, SH3RF2, SHTN1, SIPA1L2, SLAIN2, SLC16A14, SLC16A9, SLC66A2, SLC9D1, SLCO5A1,
SMS, SNAP25, SNX25, SOCS2, SORBS2, SOX21, SPAG17, SPOCK1, SPRED1, SRPX2, STAC, STAMBP, SULF2, SYTL2, SYTL5, TACR1, TCEA1, TENM2, TENT5A, TENT5B, TEX15, TGFB2, TGIF2, TGM4, TMEM131L,
TMEM54, TMTC1, TNIK, TOX3, TPM2, TRIM62, TRNP1, TSHZ1, TUB, TUBB2B, TUFT1, UBAP1, UBASH3B, UBE2R2, UNC5C, USP31, UST, UXS1, VAV3, WNT3, WWC2, WWC3, YAP1, ZNF395, ZNF496

Study: GSE121092
